Gene list: R-Loop Xrn2 Hybrid Resolution GSE155865 3
Species: Homo sapiens
Database: Enrichr library RNAseq Automatic GEO Signatures Human
Study: GSE155865
Set type: genes differentially expressed between conditions of a GEO RNA-seq study

Up-regulated or higher (250):
SCN5A, VEGFC, COL17A1, ALCAM, PHC2, VGLL3, CSMD3, C4A, SAA2, GPR176, LAMC2, EIF2S3, STARD13, HMGCS1, EPHA4, DOCK4, NRIP3, MEIS2, ZNF283, ANKRD1, LNPEP, NABP1, IL24, PPP2R3A, C6orf120,
PCGF5, PISD, SDC4, FOXD1, SUN3, GLRX, TNFRSF10B, SFT2D2, DNMBP, PPP3CA, WDR45, SMYD5, PRKG1, MCL1, EML3, GSS, ANKRD13A, CPED1, PRKCE, SPHK1, AP3S1, ZBTB38, MICAL2, FHL2, B4GALT5,
AC004231.7, RPL13AP20, PLPP4, CERK, FOCAD, LPXN, CDKN1A, BCL7A, NONO, EVA1B, ERRFI1, FRMD5, PGM5, MEAK7, KMT5A, RPL10L, SSR3, ADGRL4, NTAQ1, MGAT5, PTPRB, FAP, ANTXR2, ACY1, BCL2A1,
FGF5, COL27A1, TLR6, LRRC4C, SEMA4F, TLR4, ETHE1, DGKI, IL1RAP, LRRN1, DTX3L, AKT2, SLC46A3, TGFBI, ARL14, MACROH2A1, KHNYN, DUSP7, ATP2B1, ADAMTS16, EPHB1, BMAL2, SYTL3, PROS1, TOMM22,
ZFP92, SP140, ALS2CL, PDE10A, ZNF542P, DUSP3, ITPRIPL2, ACSL5, BIRC3, TMEM154, RELL1, S100A16, HDAC9, DEXI, RP11-529A4.4, SYT16, EIF3I, IL7R, ADAM19, PTGFRN, ZNF404, SLC7A6, HHAT, EPG5, RP11-460N11.2,
ANOS1, TINAGL1, SLK, PALM2AKAP2, SNX30, MET, PARP9, RPA1, TM7SF3, ADAM12, MNMIP1, CASP4, HLA-C, STAT3, PGAP6, PSMD3, CFAP58, AK3, PLIN3, CD274, MFSD1, LAMB3, SAMM50, LAMA1, SF3B5,
IFI16, AEN, TSPYL4, PTTG1IP, NEDD4L, AP005901.1, SERINC3, COL13A1, TSPAN5, TNFRSF11B, ARL6IP1, SERPINB7, DPY19L2, OGFRL1, HTR7P1, DPYD, TJP2, MGAM, EXTL3, TMEM45A, NIBAN2, USP53, TRAF3, STX3, SAMD4A,
ITPR2, TMOD1, FRMD6, ILDR2, OSBPL3, AL589743.1, IL31RA, AMIGO2, PAPPA2, SEMA7A, OTOGL, KCNQ3, IMP3, PSG4, PLEK2, NTM, RHOC, CD163L1, SERPINB8, SLC27A1, SEMA3A, MARCHF4, NCF2, PANX1, CH17-472G23.4,
MYH16, ADAMTS6, SYTL2, RGL2, TRPM2, SH2D5, TGFBR1, IL32, MYEOV, GNA12, CCND2, TRAF1, MFAP3, PLXNA2, TMEM200A, PTPRR, MAP3K7CL, CDK14, MAOA, FOXO3, WSB2, AOX1, ABL2, RNF145, ARHGEF28,
GNPDA1, ADAMTSL1, LIMA1, ZNF699, GSDME, RIMS2, DCLK1, DPY19L1, SCG5, CARD6, NLRP3, EGFR, MROH6, SYNE1, SAA1, DPF3, DPY19L2P1, LUM, BCL2L1, SAV1, PAM, NCEH1, PDLIM4, COL5A3, PXN

Down-regulated or lower (250):
AASS, ABCG1, ACAN, ACKR3, ADAMTS15, AGPS, AIF1L, AKAP5, ALDH2, ALDH3B1, ALDOC, ARL5A, ARL5B, ARPIN, ARSJ, ASS1, ATP2B4, BAIAP2, BANF1, BCAM, BCL2L2, BHLHE41, BLMH, BNIP3L, BPIFB4,
BPNT2, C1orf198, C1QTNF12, CA12, CACNA1H, CADM3, CALM1, CAMKK1, CCL24, CCN3, CCN4, CCP110, CDC42EP3, CDON, CEMIP2, CHRDL1, CHRNA9, CLDN4, CLDND1, CLINT1, CNPY4, COL3A1, COL9A2, CPA4, CUL4B,
CX3CL1, CXCL14, CXXC5, DBP, DCHS1, DDIT4, DEK, DFFA, DGKG, DIPK1A, DIXDC1, DKK3, DPYSL2, DYNC1LI2, EDN2, EFEMP2, ELP1, EML6, ENC1, ENO2, ENO3, EPDR1, F3, FAM114A1, FAM167A,
FAM169A, FAM220A, FERMT2, FGF9, FNBP1L, FOS, FOXO6, FSCN1, FXYD6, GABARAPL1, GALNT15, GALNT16, GALNT7, GAMT, GAP43, GCLM, GFPT1, GNAZ, GNG12, GOLGA7, GPR162, GRAMD4, GRIP2, H2BC3, HDAC1,
HIF1A, HPCAL4, HR, HSD17B11, HTRA1, HTRA3, ID2, ID3, IGFBP5, IGFBP6, IL11, ITGA7, ITGB3, JAG1, JAKMIP2, JAM3, KATNAL1, KCNJ8, KCTD20, KDELR2, KIF5C, KREMEN2, KRR1, KRT75, LAMA4,
LBH, LDLRAD4, LGR4, LIMCH1, LITAF, MAF, MAGED2, MAMDC2, MAP1A, MAP9, MATN2, MBNL2, MBTPS1, MCF2L, ME1, MIR1915HG, MLLT11, MMP16, MMP2, MN1, MTHFD2, MTMR9, NAP1L2, NDRG1, NEBL,
NEFL, NOTCH3, NPPB, NQO1, NR1D2, NXPE3, OLFML3, P4HA1, PALM3, PANK3, PCYOX1L, PCYT1A, PDCD4, PDE4B, PDGFRA, PFN2, PGK1, PGM1, PIK3R3, PIR, PLCE1, PLEKHG4B, PLXDC2, POFUT2, PPP1R3C,
PPP2R2B, PPT1, PRRC1, PSAT1, PSMD1, PTCH1, RAB39B, RAB7B, RHOBTB3, RTN1, SAMD11, SDC2, SEC24D, SEMA3B, SEMA3C, SERPINH1, SESN3, SFMBT2, SH3BGRL2, SH3BP5, SKIC3, SLC2A12, SLC39A9, SMAD6, SNCA,
SORL1, SPAG7, SPP1, SSPN, SSR1, STMN3, STON1, STOX2, SUCO, SUSD5, SYNC, SYT11, SYT12, SYT2, SYTL5, TAGLN, TBCA, TCTA, TDG, TEF, TEX19, TFDP1, THBS3, THEM6, THRA,
TLN2, TMEM100, TMEM131L, TMEM200C, TMEM255A, TMTC1, TNFAIP6, TNS3, TPD52, TPM1, TRIM2, TRO, TSHZ1, TTYH1, TUB, TUBB3, TXN, TXNDC12, VASH1, VAT1L, VGF, XRN2, YIPF6, ZBED6, ZDBF2
